tranexamic acid-6238
Homo sapiens, Harmonizome dataset CMAP Signatures of Differentially Expressed Genes for Small Molecules

Set type: small molecule perturbation
Association: gene-small molecule associations by differential expression of gene following small molecule perturbation
Measurement: gene expression by microarray

Increased expression (99):
- YY1 (YY1 transcription factor)
- KLF4 (KLF transcription factor 4)
- IRS2 (insulin receptor substrate 2)
- PSMD11 (proteasome 26S subunit, non-ATPase 11)
- USP2 (ubiquitin specific peptidase 2)
- EFEMP1 (EGF-like fibulin extracellular matrix protein 1)
- SENP5 (SUMO specific peptidase 5)
- FUT4 (fucosyltransferase 4)
- XDH (xanthine dehydrogenase)
- SYNGR1 (synaptogyrin 1)
- DIO2 (iodothyronine deiodinase 2)
- IRF2BP1 (interferon regulatory factor 2 binding protein 1)
- LMF2 (lipase maturation factor 2)
- COPS7B (COP9 signalosome subunit 7B)
- ADGRE5 (adhesion G protein-coupled receptor E5)
- NRCAM (neuronal cell adhesion molecule)
- WWP2 (WW domain containing E3 ubiquitin protein ligase 2)
- AOX1 (aldehyde oxidase 1)
- ALDH6A1 (aldehyde dehydrogenase 6 family member A1)
- GADD45G (growth arrest and DNA damage inducible gamma)
- ITFG2 (integrin alpha FG-GAP repeat containing 2)
- LIG4 (DNA ligase 4)
- CASD1 (CAS1 domain sialic acid O acetyltransferase 1)
- CASP8 (caspase 8)
- MAFF (MAF bZIP transcription factor F)
- EML3 (EMAP like 3)
- ADAM17 (ADAM metallopeptidase domain 17)
- C22orf46P (chromosome 22 open reading frame 46, pseudogene)
- RNF39 (ring finger protein 39)
- TRABD (TraB domain containing)
- CAMK1 (calcium/calmodulin dependent protein kinase I)
- BMP4 (bone morphogenetic protein 4)
- QKI (QKI, KH domain containing RNA binding)
- GUSBP3 (GUSB pseudogene 3)
- IFT54 (intraflagellar transport 54)
- GNB1L (G protein subunit beta 1 like)
- MATK (megakaryocyte-associated tyrosine kinase)
- MTAP (methylthioadenosine phosphorylase)
- HPS1 (HPS1 biogenesis of lysosomal organelles complex 3 subunit 1)
- SPTBN1 (spectrin beta, non-erythrocytic 1)
- SND1-IT1 (SND1 intronic transcript 1)
- BAZ1B (bromodomain adjacent to zinc finger domain 1B)
- HCFC2 (host cell factor C2)
- NEK1 (NIMA related kinase 1)
- PATZ1 (POZ/BTB and AT hook containing zinc finger 1)
- CST6 (cystatin E/M)
- SETD1A (SET domain containing 1A, histone lysine methyltransferase)
- PRRG4 (proline rich and Gla domain 4)
- PIK3R3 (phosphoinositide-3-kinase regulatory subunit 3)
- TMEM53 (transmembrane protein 53)
- PGBD5 (piggyBac transposable element derived 5)
- RPL13P5 (ribosomal protein L13 pseudogene 5)
- ATAD5 (ATPase family AAA domain containing 5)
- RNF125 (ring finger protein 125)
- IMPG2 (interphotoreceptor matrix proteoglycan 2)
- CFAP410 (cilia and flagella associated protein 410)
- PTK6 (protein tyrosine kinase 6)
- SCN1B (sodium voltage-gated channel beta subunit 1)
- NR2C1 (nuclear receptor subfamily 2 group C member 1)
- KHK (ketohexokinase)
- MUC1 (mucin 1, cell surface associated)
- RNF24 (ring finger protein 24)
- TLR5 (toll like receptor 5)
- AKAP9 (A-kinase anchoring protein 9)
- BRCA2 (BRCA2 DNA repair associated)
- TGFB2 (transforming growth factor beta 2)
- CSE1L (chromosome segregation 1 like)
- STC1 (stanniocalcin 1)
- PRDX2 (peroxiredoxin 2)
- ZNF219 (zinc finger protein 219)
- INTS5 (integrator complex subunit 5)
- AFF4 (ALF transcription elongation factor 4)
- ETNK2 (ethanolamine kinase 2)
- SFXN1 (sideroflexin 1)
- ZNF510 (zinc finger protein 510)
- EHHADH (enoyl-CoA hydratase and 3-hydroxyacyl CoA dehydrogenase)
- ZFPL1 (zinc finger protein like 1)
- SLC25A16 (solute carrier family 25 member 16)
- BMP15 (bone morphogenetic protein 15)
- NF2 (NF2, moesin-ezrin-radixin like (MERLIN) tumor suppressor)
- TGFA (transforming growth factor alpha)
- NXPH4 (neurexophilin 4)
- RNFT1 (ring finger protein, transmembrane 1)
- MTHFR (methylenetetrahydrofolate reductase)
- DDR1-DT (DDR1 divergent transcript)
- ZNF79 (zinc finger protein 79)
- SLC8B1 (solute carrier family 8 member B1)
- GPR27 (G protein-coupled receptor 27)
- GAMT (guanidinoacetate N-methyltransferase)
- HSPG2 (heparan sulfate proteoglycan 2)
- RUFY3 (RUN and FYVE domain containing 3)
- COBL (cordon-bleu WH2 repeat protein)
- ABCC2 (ATP binding cassette subfamily C member 2)
- SERHL2 (serine hydrolase like 2)
- CPE (carboxypeptidase E)
- RCN3 (reticulocalbin 3)
- NDST1 (N-deacetylase and N-sulfotransferase 1)
- IDI2-AS1 (IDI2 antisense RNA 1)
- SLC25A44 (solute carrier family 25 member 44)

Decreased expression (94):
- RHPN1-AS1 (RHPN1 antisense RNA 1)
- SEMA4D (semaphorin 4D)
- PTPRU (protein tyrosine phosphatase receptor type U)
- XYLT2 (xylosyltransferase 2)
- CAPG (capping actin protein, gelsolin like)
- CORT (cortistatin)
- SOX12 (SRY-box transcription factor 12)
- CHMP7 (charged multivesicular body protein 7)
- B4GALT2 (beta-1,4-galactosyltransferase 2)
- RIPK4 (receptor interacting serine/threonine kinase 4)
- PMP22 (peripheral myelin protein 22)
- AXIN1 (axin 1)
- SLC46A3 (solute carrier family 46 member 3)
- USP5 (ubiquitin specific peptidase 5)
- ONECUT2 (one cut homeobox 2)
- RSPH14 (radial spoke head 14 homolog)
- GPR87 (G protein-coupled receptor 87)
- SLC68A1 (solute carrier family 68 member 1)
- MRPL2 (mitochondrial ribosomal protein L2)
- C5 (complement C5)
- SOX3 (SRY-box transcription factor 3)
- C6orf47 (chromosome 6 open reading frame 47)
- MVD (mevalonate diphosphate decarboxylase)
- NUCB1 (nucleobindin 1)
- RAB3IL1 (RAB3A interacting protein like 1)
- GNA12 (G protein subunit alpha 12)
- ROBO1 (roundabout guidance receptor 1)
- JUNB (JunB proto-oncogene, AP-1 transcription factor subunit)
- CDK3 (cyclin dependent kinase 3)
- CYP20A1 (cytochrome P450 family 20 subfamily A member 1)
- ZNF767P (zinc finger family member 767, pseudogene)
- STAG3L4 (STAG3 cohesin complex component like 4 (pseudogene))
- CTNNBIP1 (catenin beta interacting protein 1)
- USP18 (ubiquitin specific peptidase 18)
- MXD3 (MAX dimerization protein 3)
- GNL1 (G protein nucleolar 1)
- ABHD14A (abhydrolase domain containing 14A)
- HLA-DRB1 (major histocompatibility complex, class II, DR beta 1)
- EAF2 (ELL associated factor 2)
- MYL5 (myosin light chain 5)
- SUZ12P1 (SUZ12 pseudogene 1)
- ZNF770 (zinc finger protein 770)
- METTL2B (methyltransferase 2B, tRNA N3-cytidine)
- GLI3 (GLI family zinc finger 3)
- ERN2 (endoplasmic reticulum to nucleus signaling 2)
- EIF5A2 (eukaryotic translation initiation factor 5A2)
- KCNMB3 (potassium calcium-activated channel subfamily M regulatory beta subunit 3)
- INO80D (INO80 complex subunit D)
- FOXRED2 (FAD dependent oxidoreductase domain containing 2)
- PGGT1B (protein geranylgeranyltransferase type I subunit beta)
- ZNF205 (zinc finger protein 205)
- KCNN4 (potassium calcium-activated channel subfamily N member 4)
- INPP5E (inositol polyphosphate-5-phosphatase E)
- TRMT2A (tRNA methyltransferase 2A)
- CHST12 (carbohydrate sulfotransferase 12)
- SLC16A6 (solute carrier family 16 member 6)
- HPS6 (HPS6 biogenesis of lysosomal organelles complex 2 subunit 3)
- NDRG4 (NDRG family member 4)
- LYPLA2P1 (LYPLA2 pseudogene 1)
- MANBA (mannosidase beta)
- TMC7 (transmembrane channel like 7)
- NLK (nemo like kinase)
- ITGA5 (integrin subunit alpha 5)
- LZTR1 (leucine zipper like post translational regulator 1)
- ZNF254 (zinc finger protein 254)
- DCAF17 (DDB1 and CUL4 associated factor 17)
- LAMA3 (laminin subunit alpha 3)
- FAAP24 (FA core complex associated protein 24)
- EFNA4 (ephrin A4)
- PARP16 (poly(ADP-ribose) polymerase family member 16)
- MAMLD1 (mastermind like domain containing 1)
- FOSL1 (FOS like 1, AP-1 transcription factor subunit)
- MAGEF1 (MAGE family member F1)
- H1-4 (H1.4 linker histone, cluster member)
- NOTCH1 (notch receptor 1)
- KRI1 (KRI1 homolog)
- EVPL (envoplakin)
- PRR14L (proline rich 14 like)
- ARHGEF26 (Rho guanine nucleotide exchange factor 26)
- PAQR3 (progestin and adipoQ receptor family member 3)
- MB (myoglobin)
- VAV1 (vav guanine nucleotide exchange factor 1)
- ZNF675 (zinc finger protein 675)
- FAM174C (family with sequence similarity 174 member C)
- LRP5L (LDL receptor related protein 5 like (pseudogene))
- GHR (growth hormone receptor)
- LRP6 (LDL receptor related protein 6)
- KLK5 (kallikrein related peptidase 5)
- DDIT3 (DNA damage inducible transcript 3)
- TMEM62 (transmembrane protein 62)
- TMEM51 (transmembrane protein 51)
- KRT13 (keratin 13)
- DUSP4 (dual specificity phosphatase 4)
- RTL10 (retrotransposon Gag like 10)
